TRPM5 knockdown 96h A549
Homo sapiens, Enrichr library L1000 Kinase and GPCR Perturbations

Set type: genes differentially expressed after knockdown, knockout, mutation or overexpression of the named gene
Resource: https://clue.io/

Up-regulated or higher (300):
ABCD2, ACAP2, ACVR2B, ADAM3A, ADCY2, ADORA1, ADRA2B, AICDA, AJAP1, ALDH1L1, ALDH6A1, ALOXE3, ANKRD34C, ANKRD49, ANKRD7, AOC2, AP5S1, ARHGEF15, ARL4D, ASIC2, ATN1, ATOSB, ATP5F1A, ATP5PB, B3GALT5,
BAZ2A, BMP3, BTK, BTN3A1, C9ORF38, CACNA1C, CACNA1E, CADM3, CAPN10, CASP4, CBFA2T2, CD22, CD2BP2, CDC37, CDH9, CELA2B, CELA3B, CEP164, CEP41, CEP57, CEP83, CFDP1, CFI, CHMP1B, CHRNE,
CIDEA, CLEC10A, CNOT2, COBLL1, COL19A1, CRHR2, CSF3, CTF1, CXCR1, CXXC4, CYRIB, DCAF1, DCUN1D2, DHDDS, DKFZP434A062, DLX4, DNAH3, DNASE1, DOK3, DRICH1, DUX4L8, EMX1, EPB41, EPN1, ERCC5,
ERN1, ESR2, ESS2, ETV2, EXOC2, EXOC6B, FAM204A, FAM234B, FASN, FBXO21, FBXW10B, FER, FPGT, FTSJ3, GABARAPL2, GDF11, GNAT2, GOLGA8G, GPR31, GPR45, GRM7, GUF1, H2AC15, H2BC15, HBEGF,
HCFC1, HCG26, HERC4, HLA-DRB4, HOXB1, HOXB8, HRH3, HS2ST1, HSP90AB1, HTR2C, IFNA6, IFNA7, IGF2-AS, IL12RB1, IL16, IL18BP, IL18RAP, INE1, INVS, IPO8, IST1, ITPKA, KCNC1, KCND1, KCNJ5,
KCNJ6, KDM4A, KDM4C, KIAA0319, KIAA1614, KIF26B, KLF11, KMT2D, KRT33B, KRT8, KRT83, LAIR2, LDHAL6B, LINC03124, LOC100093698, LOC100131532, LOC157562, LOC157627, LOC257152, LRRC1, MAP3K7, MAPK10, MAPK8, MAPKAPK5-AS1, MARK3,
MASP2, MAU2, MECP2, MED12, MED25, MGAT1, MGAT4C, MINK1, MIP, MMP25, MMP27, MPPED2, MRPS18A, MST1L, MTM1, MTMR3, MTSS2, MYO9B, N4BP2L2-IT2, NABP1, NADK, NAIP, NAPG, NCF2, NCR1,
NDUFAF4, NOL10, NOTCH3, NPRL3, NR2C1, NR5A1, NSUN6, NUCLEOLIN, NXPH3, OCLM, OFD1, OR3A3, OXCT2, PAIP1, PAWR, PCDHB12, PDE4B, PDE7B, PGM1, PHEX, PLAC4, PLEKHG3, PLXNB2, PNLIPRP1, POTEKP,
PPIL6, PPP1R10, PRAME, PRDM10, PRKACG, PSMA5, PSMD5, PSME3IP1, PTPRH, PTPRJ, RAB9BP1, RAD51B, RANBP10, RBM39, RBM6, RFX1, RGR, RING1, RMND5B, RNASE2, RREB1, RUSC2, SCAND2P, SCGB1D1, SCGN,
SCN8A, SH3GLB1, SHC1, SIGLEC8, SLC12A5, SLC12A6, SLC25A5, SLC2A11, SLC38A7, SLC4A1AP, SLC4A5, SLC6A20, SLC9A3, SLIT1, SMAD5-AS1, SMIM2, SNRNP70, SNRPD2, SNTG2, SNX13, SNX29, SOX15, SRP14, SSTR3, ST18,
STEEP1, STXBP5L, SUPT3H, SUSD4, SYP, SYT12, TAAR2, TAC3, TAF1, TAPT1, TAS2R14, TBC1D30, TBX6, TEX15, TEX41, TJAP1, TLL1, TLN1, TMEM165, TMEM59L, TMEM70, TNFSF11, TOX, TPT1P8, TRIM52,
TRIP11, TRMT44, TSHB, TSNAXIP1, TSPO2, UBR2, UCHL5, UNC45A, UNC5C, USP2, VANGL1, WDTC1, WHRN, WIZ, WNT6, XRCC6, ZFHX2, ZNF177, ZNF224, ZNF236, ZNF484, ZNF81, ZNF814, ZNF821, ZNF862

Down-regulated or lower (300):
GTF2A2, ARL2, MYOZ1, TOP3A, VWA7, NLE1, NIPSNAP1, ZDHHC6, JPT2, ANKS1B, WDR18, HACD3, CLN5, RPS28, TTC28, ZNF606, GRIN2D, CAMLG, B3GNT4, TPI1, ACP5, ADAR, DYRK1A, TRIP6, ZFP36L1,
RLF, FASTKD3, SCNN1G, ARNT, NEUROD4, VEGFB, HNRNPUL2, STX17, BBS7, FEV, PKMYT1, SMAD6, ACRV1, SLC16A8, ARMC7, ZNF142, CLTA, DEXI, ST13, TEX261, EIF2AK1, MITF, NMRK1, BUD31, MMP17,
ULBP2, TYMS, CGREF1, IARS2, NIPA2, ATP1B1, ADAMTSL2, HAAO, CTSD, TMEM80, TBXT, KLC2, ZNF532, ELF4, C1orf174, SLC26A1, PRRX2, BTN1A1, SPRR2C, CA5BP1, POLR2F, PRRC2A, FOXO3, TMPRSS2, CASZ1,
SMIM14, ZCCHC24, KLRD1, HLA-DMA, RCC1L, F12, HNF1A, SIRPB1, DUOX1, SOS2, JADE2, OXA1L, PCDHA10, RPS20, RPS13, TRPV4, LPCAT3, RARB, ID1, NDUFA3, NGLY1, RBMXL2, TEX264, CENPI, ALKBH4,
ELF2, KPNA2, LRRC75B, RPUSD2, RPL27, GIPC1, TYW1, CT62, GDF15, NEK2, SYT2, KIF5C, ANAPC15, COQ8A, MYO1C, GDF5, LRCH4, GCGR, CLUL1, TGFBR2, CYP2B7P, RECQL5, RBM34, SETD2, HGC6.3,
SAC3D1, NUP205, UBXN8, PMS2P1, MED13L, ZNF783, MRPL20, SEM1, EDF1, FZR1, IMP3, SCIN, CCDC28B, PBLD, HMGN1, CBLL1, HTR1F, AMOT, ZWINT, SYT1, GZMM, RPL15, GRAMD4, KIR2DL5A, BIN3,
PLAGL2, RCE1, SLAMF1, PIN1P1, GTF2IRD1, PLCL2, EPHB3, PTPRS, PPCDC, SLC7A8, FHL3, JTB, ZNF557, PLEKHH3, OASL, PAAF1, SPG21, LCT, MGAT4B, PRMT7, TPSG1, RPLP1, PMS2P3, EDA2R, MRPS34,
LEPROTL1, UBB, CDCA8, LMAN2, TNP1, CDH6, TMEM242, PTGDR, POU6F1, LGALS14, HTR6, ATP6V0A2, RAPGEF2, KIAA0485, GPR135, CXCR6, TWF2, SCG2, SGCB, TSPAN14, SCAMP2, GTF2F1, CCT2, BHLHE40, CHRND,
RER1, ETS2, ATP8A1, OGFOD2, GAPVD1, TNPO3, NRIP2, RPN1, RPS2, POLR2D, TBX2, AUNIP, BAG4, FIP1L1, CRNN, CCL21, KSR1, RMI1, SIGIRR, PLSCR4, E2F1, GPC4, ITPA, CTSB, RBM5,
TOPBP1, PSD, C11ORF48, TRIB3, ENDOU, CLN6, ANKRD13C-DT, MLEC, VSIG10, BMPR1B, TMEM248, TP53TG5, ERCC6L, MCM3, DCPS, UCP3, STK11, HAND2, CBX5, ARAF, CDC23, CRY2, CHAF1B, GLCE, GNAS,
PUF60, CSK, ZGPAT, SNX11, ITGAE, LOC399904, SAMD4A, EVPL, RASSF4, MCM2, NKX2-8, SMAGP, TACC1, MTHFR, GP1BB, BRF1, PAK4, HSPB1, NUP188, POLR3K, GALK2, ROBO4, ZNF419, BCL2, ASCC3,
DLG4, OGG1, GUCA1B, APH1B, CMKLR1, CHFR, PHOX2A, TBC1D9B, RBBP9, SLC13A2, LOC100129648, AGTR1, STIM1, GLI1, RANGRF, IKZF4, CCDC85B, DPYSL4, TBL2, PLK4, CAV3, DDB2, SMAD9, RNF126P1, FBXO3
